Organism: Homo sapiens
Source: Harmonizome dataset LINCS L1000 CMAP Signatures of Differentially Expressed Genes for Small Molecules
Set type: small molecule perturbation
Association: gene-small molecule associations by differential expression of gene following small molecule perturbation
Measurement: gene expression by L1000 assay

Increased expression (31):
1060P11.3, ABAT, ADCY9, ANKRD10, ASMTL, ASPN, CADM1, CALD1, CES1, CIRBP, COL11A1, CREG1, DUSP14, EPAS1, FOLR1, GADD45B, H1-2, H2BC12, H2BC12L, H2BC5, H3C10, JAG1, MSH6, MYO1B, NID2,
PBX3, SLC25A4, STMN2, TIMP3, TUBB2A, ZBTB18

Decreased expression (27):
MAGEA3, HSD17B11, RRS1, ACTN1, DENND2D, PPARG, TIMM9, PLBD1, MBNL2, JADE2, ACSL5, TSPAN8, TM4SF1, TSEN2, IFRD2, ANXA1, KCNN4, SERPINA1, RGS2, SEL1L3, ESR1, RCN1, MECOM, MYC, TEX10,
SUV39H1, TCERG1

Gene set: BRD-K50387473_-666_HT29_6.0_h_10.0_um
